Set: Distinct Ontogenies Confer Heterogeneity GSE124710 1
Species: Mus musculus
Database: Enrichr library RNAseq Automatic GEO Signatures Mouse
Study: GSE124710
Set type: genes differentially expressed between conditions of a GEO RNA-seq study

Up-regulated or higher (250):
Trpm1, Gm15368, Limk2, Flad1, Or5v1b, Adck5, Kif13b, Rce1, Pigo, Mink1, Kif13a, Gm15376, Lrrc47, H2-Q4, Edc4, Qsox2, Gm6641, Ccdc15, Map3k12, Raly, Aatf, B3gnt9, Dhcr7, Hmces, Nob1,
Btla, Etfb, Sptbn2, Zmym3, Psma5, Gm6745, GM10722, Snx16, Dnaaf5, Tmem67, Gm8362, Sall3, Helb, Cfap100, Zfyve16, Zfp467, Nifk, Thoc3, Uchl4, Gm826, Tbc1d24, Zfp236, Brsk2, Gm43712, Eola1,
Pcdhga4, Pdzd4, Zfp967, Nup188, Ift70a1, Qtgal, Trim9, Gm7694, Gm18609, Slc24a1, Arb2a, Fancd2, Gm15530, Adcy6, Fancb, Evi2, Ss18l1, Pigl, Cad, L3mbtl3, RP23-430L2.2, Gm15459, F8a, Gm12543, Gpr82,
Plekha3, Gm28042, Gm5970, Ptprg, Fancc, Dcaf10, Thop1, Or5v1, Gse1, Gm3973, Xlr4b, Bcat1, Map3k19, Cdc42ep3, Spop, Tmco6, Rabepk, Dclk2, Samd11, Lcor, Pcdhgb7, Mtf2, Pou5f2, Nudt17, Retreg2,
Dlg4, Cenpt, Zfp583, Traf3ip2, Wnt2b, Magi1, Amd2, Gm14288, Icos, Rbm10, Rnf215, Mllt3, Meak7, Ms4a6d, Gnpat, Rpa2, Pcf11, Fbxw9, Zfp969, Fam163b, Trabd, Traf7, Emp2, Rpl17-ps10, Ikzf2,
Ube2g2, Cspp1, Gm7488, Bahd1, Gm13864, Fbf1, Depdc5, Duxf5, Fam161a, Tcaf1, Sap30bp, Ugt1a5, Pyroxd1, Txndc11, Usp27x, Cdh23, Arhgef39, Rrm2b, Sprtn, Elof1, Bmp1, Pinx1, Tbc1d12, Ppargc1a, Gm6568,
Rnf32, Tle4, Fmo5, Pik3r3, Cracr2a, Pcdhga3, Abhd10, Slc43a1, Nkiras2, Lrrc51, Ccser2, Dnmt1, Smg8, Cox14, Man2c1, Abat, Ap4b1, Ttll3, Msantd2, Ccdc126, GM42641, Sync, Gm9299, Armh3, Radx,
Pde1b, Alms1, Tspan32, Gm7631, Mad2l1, Rnf122, Fut4, Srr, BC100451, Mex3a, Irgq, Ube2j2, 1700066M21Rik, Gcfc2, Mpv17l2, Pex11a, Psma8, Rps11-ps1, Fam149a, Apc-ps1, Heatr6, Sh2d4b, Fbxo4, Tcf3, Gm16558,
Ddx24, Ust, Cul9, Col6a3, Nrde2, Parp3, Bbc3, Mitd1, Ankrd13b, Col11a2, Pcdhga6, Mfap3l, Otud6b, Ddx55, Tstd1, Map4k5, Ndufa9, Pde2a, Zscan20, Abcb6, Cenpp, Adprm, Amd-ps4, Ciart, Zhx2,
Gm45062, Slc39a14, Brpf3, Mlph, Camk2d, Gmpr2, Ggcx, Spns1, Tbx6, Ubtd1, Gm6863, Fbxo40, Gm43214, Apob, Ccdc77, Mib2, AC132444.6, Sbf1, Dars2, Gm6498, Rttn, Septin11, Gmppb, Prkcz2, N4bp2

Down-regulated or lower (250):
Cbr2, Zfp72, Txnl4a, Mrc1, B4galt6, Slc36a4, Kars1, B3gnt2, Pkmyt1, Slc9a9, Enox2, Arl14ep, Zfp867, Sirpb1b, Anxa5, Htra3, Rpl10-ps1, Gm37246, Abhd17c, Ccdc12, Rigi, Stat2, Bub3, Lilrb4a, Smim3,
Gm3055, Champ1, Usp36, Dnajc5, Adgre5, Sdc3, Prune1, Pgm2l1, Rpl10-ps3, Ifi206, Serpinc1, 2010109A12Rik, Itga4, Cenpo, Pdxk, Gm20537, Arhgap18, Dock5, Gm16042, Pcp4, Gm8203, Aldh2, Vim, C3, Cp,
Snx12, Nedd9, Emc3, AB124611, Stx18, Cd93, Gm20689, Mogs, Clec12a, Itgal, Rap1a, Carm1, Cd44, Sgf29, Gpr65, Hsd17b10, F13a1, Tlr8, Hyi, Stk26, Stap1, Cdk2ap2, Hmgn1, Taf9, Ace,
Mndal, Oat, Trim30c, Zswim3, Prelid1, Sinhcaf, Slc4a5, Hscb, Cd209a, Med30, Slc35f5, Rgl1, Iigp1, St3gal4, Prom2, Hgh1, Emilin2, Samd4, RP23-355I5.3, Cyp2r1, Spn, AC139131.1, Rpl17-ps5, Rara, Lenep,
Apoe, Cd163, Ccr2, Cab39l, Wdr5b, 3110040N11Rik, Nhlrc1, Cd74, Izumo4, Impdh1, 1700020N01Rik, Clec10a, AI607873, Nudt7, Plbd1, Nat8l, Cd36, Dnajb7, H2-Ab1, Cit, Fpgt, Gm10163, Psmg1, Gpx3, Psma2,
Rps15a-ps7, Dab2, Gm28557, Trim21, Gpat2, Sec61b, Psmb3, Memo1, Snapin, Sash1, Msr1, Pnpt1, Mob3b, Ikzf5, Thbd, Trim28, Cnih4, Ppard, Treml4, Asnsd1, Vdac1, Pdcd5-ps, Cd5l, Sirpb1c, Tasl,
Ifi47, Cryba4, Gda, Asns, Reps2, Fxyd5, Plec, Htatip2, Cytip, Il1r1, Gm5446, Kcnip3, Cd209f, Gm7902, Sun2, Gm15789, Lyve1, Micos13, H2-Eb1, Trps1, Slc35d2, Eno4, Polr2h, Rnf181, Slc39a11,
Adgb, Ap5s1, Plrg1, Adam33, Cul5, Tbc1d4, Clec4a1, Nedd8, Pltp, Cybb, Tstd3, Fig4, Zfp626, Lyz2, Cd300ld3, Rap2b, Msl3, Anp32b, Nelfb, Chp1, Klhl23, Ccl24, Pilra, Olr1, Glcci1,
Sh3pxd2b, Gabrb1, Adgre4, Zfp963, Gvin2, Iqgap2, Zfp758, Zfp81, Sod1, Armc3, Cd300ld, Rbm48, Bri3, Sh2d1b1, Thrb, Myof, Babam2, Samd9l, Pf4, Tmem60, H2-Aa, Serf1, Ahnak, Myl2, Sack1g,
Ifi203, Myo5a, Ptpra, Trpv4, Tmem39a, Stk17b, Aoah, Tmem123, Hmgn3, Ms4a6c, Sgcb, Arl11, Gpr132, Xab2, Axl, Mpp1, Gvin-ps3, Rabif, Bola2, Dnah12, Ear2, Arhgap21, Slc28a2, Rpl10a-ps1, Nucb2
